Gene set: cpd-b
Species: Homo sapiens
Database: Harmonizome dataset LINCS L1000 CMAP Chemical Perturbation Consensus Signatures
Set type: small molecule perturbation
Association: gene-small molecule associations by differential expression of gene following small molecule perturbation
Measurement: gene expression by L1000 assay

Increased expression (1):
BTK

Decreased expression (1):
DESI1
